# PAPSS1

Organism: Homo sapiens
Source: Harmonizome dataset CM4AI KOLF21J CRISPRi Gene Perturbation Atlas
Set type: gene perturbation
Association: gene-gene perturbation associations by differential expression of gene A following perturbation of gene B
Measurement: gene expression by RNA-seq

3'-phosphoadenosine 5'-phosphosulfate synthase 1. Three-prime-phosphoadenosine 5-prime-phosphosulfate (PAPS) is the sulfate donor cosubstrate for all sulfotransferase (SULT) enzymes (Xu et al., 2000 [PubMed 10679223]). SULTs catalyze the sulfate conjugation of many endogenous and exogenous compounds, including drugs and other xenobiotics. In humans, PAPS is synthesized from adenosine 5-prime triphosphate (ATP) and inorganic sulfate by 2 isoforms, PAPSS1 and PAPSS2 (MIM 603005).[supplied by OMIM, Mar 2008] (NCBI Entrez Gene Database, 9061)

Increased expression (225):
PTPRC, NAPSA, LRRD1, NPAP1, FGD2, FAM167A, AKR7L, SCG2, DCAF4L1, DGAT2L6, PGBDF, HLX, TMEM212, OAS2, RAB44, COX7A1, TMEM229B, ELAVL4, DDX43, TAS2R39, KLHL34, NCBP2L, FER1L6, PNMA5, SIRPB1,
ZBTB42, GCKR, TRPV2, PTGER1, UBA7, ACTL7A, SLC28A3, S100A5, NPIPA3, NAA11, BFSP2, FAM221B, GPR22, UMOD, OR10A4, CYP4A11, CABS1, LRRC55, UCP1, PAX6, PAX7, NEU4, SHCBP1L, TAS2R13, LOC124901449,
SMIM38, ANGPTL8, SQOR, EIF2S3B, GNGT2, SULT1B1, GBP2, C2orf72, CLDN16, GPR35, NSG2, ANKRD40CL, LOC107986837, CIMIP2A, EPCIP, H2BK1, LOC122526780, SMIM35, PPDPFL, DEFB131B, VXN, AJM1, MYH1, BNC1, TBC1D3L,
CCR8, EXOC3L4, AWAT1, C1orf162, CXCL16, CD79A, GOLGA6L4, MAG, ITK, TUBA3D, CNTFR, TACR2, ABCC11, OR1C1, CFC1, HTR3C, KL, LTK, COX8C, LGSN, ZAR1L, UTS2, C1orf87, LMOD3, ERICH6,
SHOX2, CCDC152, TG, CIDEA, ANKRD62, TMIGD2, RBM24, PRRX1, C22orf42, FADS6, FUT3, GLT6D1, APOL3, TRPM2, HTR1B, NTN5, ZNF703, OCM, HLA-DQA2, LIME1, GRIN3B, FOXE3, PRDM9, SFRP5, PCDHGA3,
EMP1, ALOXE3, NPBWR1, FBXO40, CD52, CD53, HPX, PHOX2A, NOX1, NOX3, EDN2, ANKRD2, LY9, ACOT12, KCNA5, ESPNL, HIGD1C, CYP4B1, BTBD19, CTSS, ETV3L, STAP1, NMUR1, SPACA5, RPEL1,
MYO1A, DRC7, SPHK1, TSHZ1, MB, GJC2, OR52A1, NFE2, KCNK15, ACAN, TCN1, SERPINC1, TCAP, CCNI2, MAGEC3, ICAM2, CLEC1B, GPR62, OR6B1, KLHDC1, C1orf216, CNTN2, WDR64, SPCS3, RASAL1,
ARSA, COL9A1, POU5F1, GPR3, TTC1, LECT2, GPRASP1, ZNF324, SFRP2, POLM, PIGH, PCSK1, TM7SF3, BAIAP2, F12, C6orf52, HSPB1, CCN1, B9D2, AKAP8L, CREBRF, MLH1, MSN, RNASEH2A, PNPLA6,
MBD2, ANGPTL7, MMP25, GPR82, POLR1F, TTC17, TNPO2, GALK2, DUSP16, TNFRSF11B, ZNF169, ZNF492, JKAMP, GABRR1, BNIP3L, HIF3A, BDP1, LTAP1, CD83, EEF1A1, LANCL1, ACSL6, RBM42, SESN1, B3GNT7

Decreased expression (116):
IZUMO4, LRRC63, PTK6, B3GNT8, TAS2R19, BTBD18, F2, IL18R1, HTR4, GPNMB, MMD2, LPAR6, DUSP26, SERPINF2, PLB1, PVRIG, RHOXF2, SLC26A7, OR1F1, ZEB2, CD160, SLC35D3, SULT1A2, MSX1, GPR20,
TRIM73, MAP3K4-AS1, SYT15, SPI1, LOC112694756, SLCO2B1, FMO1, MAB21L2, CPHXL, GDPD3, IFI35, TMEM238L, OR52N2, MLIP, KCNK7, PLA2G2A, CCDC170, GHDC, AP3S2, PLCXD2, RPL6, METTL13, PCSK1N, ZNF763, TMEM178A,
TOR4A, GABRA1, CFAP90, INSL3, MYL11, NEIL1, ADAMTS20, ARL8A, KCTD1, PAPSS1, TMEM74B, ZNF442, PLP2, KAT2A, NCAN, MMRN2, PDS5A, ADAMTSL4, CEP350, NOPCHAP1, DNAJC13, RUFY1, SHMT1, ZNF311, CTDP1,
RUVBL2, CCKBR, ZNF524, YIF1A, BLTP1, ETAA1, ARHGAP39, EFHD1, KCNK2, CISH, CNTD1, FOXO3B, THBS4, MRPS11, LRRC37A2, TRRAP, ADCK1, ANKRD18B, PHACTR1, IGSF9, LAMTOR4, MAPK3, NDUFA6, DPF1, NHS,
JPT2, SNAP29, DOK5, GCFC2, TGFB1I1, MCMDC2, COG7, CCDC181, CDK1, MATN1, RAD21, RANBP17, EIF4H, ADAM9, ACOXL, TRAPPC2
